Gene list: Ribosomal Morf4 Nbdy Hearts GSE154940 1
Species: Mus musculus
Database: Enrichr library RNAseq Automatic GEO Signatures Mouse
Study: GSE154940
Set type: genes differentially expressed between conditions of a GEO RNA-seq study

Up-regulated or higher (250):
Abca7, Abcb8, Abhd17a, Acad12, Acads, Acsf3, Adck1, Akr1a1, Akr1b1, Aldh16a1, Alkbh7, Amfr, Antkmt, Anxa11, Ap2s1, Ap5s1, Apeh, Aph1a, Arhgef1, Arl1, Atg4d, Atp5f1e, Atp5mc1, Atp5mf, Atp5mg,
Atp5mj, Atp5pf, Atp5po, Atp6v0b, Atp6v1f, Atxn7l3, B4gat1, Bcam, Bckdha, Bloc1s1, Brk1, CAAA01147332.1, Cars2, Caskin2, Cav3, Ccdc85b, Ccnl2, Cd320, Cdip1, Chchd2, Chmp1a, Coq10a, Coq2, Coq6, Cox14,
Cox5a, Ctsf, Cuta, Cyc1, Cystm1, Dcaf11, Dgcr2, Dap3, Dysf, Echs1, Egfl7, Eif3f, Eif4a-ps4, Elob, Endog, Eno3, Entpd2, Esyt1, Ext2, Faap100, Fastk, Fbxl22, Fbxl6, Fbxo31, Fcgrt,
Fdx1, Fis1, Flad1, Flna, Ftl1, Gatd3a, Gde1, Get4, Glmp, Glud1, Gm10123, Gm10175, Gm12481, Gm1818, Gm38356, Gm4459, Gna11, Gnb2, Gpaa1, Gpc1, Hdhd5, Hint2, Hmgcl, Hnrnpa0, Hsd3b7,
Hspb2, Il11ra1, Ing4, Ints1, Ip6k1, Itga7, Klhl30, Lamb2, Ldha, Maf1, Man1b1, Man2c1, Map1lc3a, Map2k2, Marveld1, Mau2, Mbd3, Mcat, Mcrip2, Megf8, Mgat4b, Mief2, Mmadhc, Mob2, Mgat1,
Mrps11, Mrps14, Mrps24, Myadml2, Napa, Naprt, Ndufa11, Ndufa13, Ndufa2, Ndufa7, Ndufab1, Ndufb8, Ndufc1, Ndufc2, Ndufs3, Ndufs4, Ndufs7, Ndufs8, Nme2, Nr2f6, Oplah, Id3, Oxa1l, Pcnx3, Pcyt2,
Pdgfrb, Pebp1, Pex6, Pgap4, Pgk1, Pi4k2a, Poldip2, Polg, Polr2f, Ppm1f, Ppp2r1a, Prdx1, Psmb3, Psmb4, Ptges2, Ptov1, Ptpa, Qdpr, Rabac1, Rack1, Ralbp1, Ran, Retreg3, Rgl2, Rnf10,
Rnf187, Rnh1, Rnpepl1, Rpl13, Rpl13a, Rpl15-ps3, Rpl18, Rpl27-ps3, Rpl27a, Rpl35a, Rpl37a, Rpl7, Rpl8, Rpl9, Rps14, Rps15, Rps18, Rps23, Rps23-ps1, Rps27, Rps27a, Rps5, Rps8, Rps9, Rxrg,
Samm50, Scamp2, Scand1, Sdcbp, Sdhd, Sirt3, Skic2, Slc25a11, Slc25a3, Slc2a4, Slc4a2, Snrpb, Spns1, Sppl3, Sqstm1, Stard7, Sun2, Surf4, Sympk, Syngr1, Taldo1, Tbc1d16, Tcta, Tln1, Tmed1,
Tmem115, Tmem147, Tmem160, Tmem161a, Tmem222, Tmem256, Tmem59, Tmem70, Tollip, Tor1b, Tpt1-ps3, Trim28, Tsen34, Tsfm, Ubb, Ube2s, Uck1, Ufc1, Uqcc2, Uqcrfs1, Uqcrq, Usp19, Usp50, Yipf3, Zfp219

Down-regulated or lower (250):
Btf3, Prrc2c, Tab2, Vps25, P2ry4, Mapre3, Ift25, Usf2, Wdr83os, Cfl1, Atic, Fip1l1, Gapdh, Fam229b, Cnot4, 1810055G02Rik, Hmgb3, Dld, Smarce1, Cnot3, Tsg101, Nsrp1, Wac, Synj2bp, Ola1,
Stxbp3, B2m, Tmem123, Gm9385, Dpm1, Lyar, Atn1, Srfbp1, Ube2d1, Cdk11b, Ube2r2, Hnrnpr, Tgfb2, Syncrip, Rad23b, Ube2n, Fam193a, Cox6a2, Cdh5, RP24-156K15.2, Dnttip2, Rbmxl1, Lmo4, Capzb, Rnasek,
Vezf1, Ssbp1, Brd4, mt-Nd2, Selenow, Gm10108, Ccdc47, Ube2g2, Gopc, Itm2b, Eid1, Wasl, Tab3, Cpox, Cnih4, Wbp2, Atxn7l1, Gm12693, Ptms, Gm5537, Hcfc1r1, Nop14, Cd9, Ccdc127, Arl8b,
Rpl23, Tank, Kmt2e, Tmem184c, Nfia, Polr1has, Ank1, Camk2n1, Pfdn5, Lsm3, Gm10135, Mapre1, Luc7l3, Uqcrb, Hnrnpul1, Emc10, Usp8, Mrpl12, Cd248, Hnrnph2, Ik, Polr2a, Sobp, mt-Cytb, Gm5884,
R3hdm2, Ripor1, Rbm25, Hnrnpc, Gatad2b, Prpf40a, Rps12l1, Srgn, Cbll1, Rnf44, Tead1, Dhdh, Bag2, Klf7, Rac1, Tnfsf12, Bmal2, Sod3, Phospho1, Prkaa2, Ccdc59, Tomm6, Cox4i2, Slc25a23, Tmem69,
Nexn, Lamp2, Ppig, Ywhae, Rab2a, Ncoa6, Dynlt3, Rnf130, mt-Co1, Zmat2, Mrps18b, Rere, mt-Nd4l, Gpatch4, Abce1, Kif3a, Dynlrb1, Irf2, Pdk2, Cox20, Tjp1, Rexo2, Apip, Hrct1, Gsk3a,
Cox7a1, Paf1, Mapk9, Hspb6, mt-Nd4, Serbp1, 9930111J21Rik2, Gm5446, Atp6v1d, S100a11, Fam3c, Srrm1, Cd93, Rsl1d1, Sem1, Eif2ak1, mt-Nd5, S100a1, Gatc, Ubxn1, Otud6b, Nek7, mt-Nd6, Tmtc3, Vps29,
Pabir1, Ranbp1, Podxl, Srp14, Nabp2, Vps26a, Gimap4, Srp54a, Psip1, Klhl20, Leng1, D3Ertd751e, Eif5b, Nono, Zfp146, Tlk1, Myoz2, Gorasp2, Iws1, Cox16, Sh3kbp1, Parp4, Gm15427, Gnai2, Eif3a,
Gm5403, Rbms1, Eapp, STRA13, Paics, Myct1, Dek, Myzap, Ckmt2, Pabpc1, Prr12, Ylpm1, Mpc1-ps, Ubap2l, Hmgn5, Gm7367, Gm28439, Habp4, Pdap1, Mrpl42, Ndufa1, R3hdm1, Trp53, Aimp2, Crtc2,
Naca, Bola3, Mapre2, Fkbp1a, GM26602, Atp2b1, Pfn1, mt-Nd1, Fbrs, Ndufs6, Zfr, Ube2d3, Cibar1, Raph1, Zbtb4, Hectd2, Phf21a, Pdcd6ip, Foxj3, Gm2541, Gm13092, Rpf2, Rai2, AI314180, Ccnk
